LJP006 HME1 3H-QL-X-138-0.37
Homo sapiens, Enrichr library LINCS L1000 Chem Pert

Set type: genes differentially expressed after treatment with a drug or compound
Resource: https://clue.io/

Up-regulated or higher (48):
- ARID5B (AT-rich interaction domain 5B)
- EFEMP1 (EGF-like fibulin extracellular matrix protein 1)
- CCN2 (cellular communication network factor 2)
- FBN1 (fibrillin 1)
- TXNIP (thioredoxin interacting protein)
- LIMCH1 (LIM and calponin homology domains 1)
- ARHGEF2 (Rho/Rac guanine nucleotide exchange factor 2)
- KYNU (kynureninase)
- JADE3 (jade family PHD finger 3)
- NPY (neuropeptide Y)
- WIF1 (Wnt inhibitory factor 1)
- DDAH1 (dimethylarginine dimethylaminohydrolase 1)
- KRT7 (keratin 7)
- TGIF1 (TGFB induced factor homeobox 1)
- CD55 (CD55 molecule (Cromer blood group))
- CRYBG1 (crystallin beta-gamma domain containing 1)
- MAL (mal, T cell differentiation protein (MAL blood group))
- CADM1 (cell adhesion molecule 1)
- IL6 (interleukin 6)
- PSPH (phosphoserine phosphatase)
- SLC38A2 (solute carrier family 38 member 2)
- DOCK4 (dedicator of cytokinesis 4)
- SESN1 (sestrin 1)
- WNT5A (Wnt family member 5A)
- SUV39H1 (SUV39H1 histone lysine methyltransferase)
- CSGALNACT1 (chondroitin sulfate N-acetylgalactosaminyltransferase 1)
- ANXA3 (annexin A3)
- TFAP2B (transcription factor AP-2 beta)
- KRT81 (keratin 81)
- ANXA1 (annexin A1)
- NT5E (5'-nucleotidase ecto)
- IKBKB (inhibitor of nuclear factor kappa B kinase subunit beta)
- MTUS1 (microtubule associated scaffold protein 1)
- CSRP1 (cysteine and glycine rich protein 1)
- TSPAN8 (tetraspanin 8)
- ANK3 (ankyrin 3)
- OLR1 (oxidized low density lipoprotein receptor 1)
- NAV2 (neuron navigator 2)
- CBLB (Cbl proto-oncogene B)
- SHANK2 (SH3 and multiple ankyrin repeat domains 2)
- TMT1A (thiol methyltransferase 1A)
- CHIC2 (cysteine rich hydrophobic domain 2)
- ABCA1 (ATP binding cassette subfamily A member 1)
- TSC22D3 (TSC22 domain family member 3)
- PHKA1 (phosphorylase kinase regulatory subunit alpha 1)
- BCL2A1 (BCL2 related protein A1)
- NCF2 (neutrophil cytosolic factor 2)
- CD24 (CD24 molecule)

Down-regulated or lower (32):
PLIN2, PTGDS, KCND3, SNAP25, TUBB2A, ADM, LAPTM4B, NPTX2, PDPN, DDIT4, CHGB, IGKV4-1, PODXL, LGALS3BP, TMEM158, FABP4, GPX2, SEL1L3, RRS1, PIR, SPINK1, CFB, CDC25A, FGF9, TXNDC9,
PNMA1, SLC6A8, TGFBI, CCNE2, TUBB6, CXCL13, SLC16A1
